# 14d CPA

Organism: Rattus norvegicus
Source: Enrichr library TG GATES 2020
Set type: genes differentially expressed in rat or human cells and tissues after a compound
Resource: https://toxico.nibiohn.go.jp/english/

Genes (264):
Got1 Cdkn3 Ednra Flii Pbk Fgl2 Cxcr4 Zscan5b Il6r Nfe2l2 Sox4 Coq10b Fbxo30 Ect2 Smc2 Ifngr1 Ube2c Tprn Slc35a5 Lurap1l Bmpr2 Ccnb1 Cxcl9 Pkp2 Trak1
Cd83 Id2 Fkbp5 Steap3 Foxo3 Onecut1 Dnajb6 Rexo4 Cxcl13 Herpud1 Zfp618 Naaa Rbl1 Pawr Pde4b Lyz2 Retreg1 Trim36 Laptm5 Tent2 Uba7 Hck Pla2g4a Nedd9 Clec4f
Osbpl3 Il7r Fmo3 Aspn Ugt2b1 Csf1r Iqgap1 Igll2 Proser2 Hes1 Fbxl17l1 Tnfaip8 Hjv Gcsam RT1-Ba Birc2 Irf1 Evi2b Trib3 Fcgr3a Fcer1g Il2rb Mcpt1 Itgal Slc28a2
Ifi44l Igg-2a Coro1a Cebpb Tyrobp Cep57l1 Rnf125 Ccdc117 Gbp7 Fgf21 Usf2 Ly75 BCL2A1A Casp12 Adgre5 Sds Ccnb2 Sgk1 Casp2 RT1-Da Nfil3 Mafb Cd53 Ccl5 Cxxc1
Gpr146 Wipf1 Spring1 Tcf7 Osgin1 Pcdh18 Arl4a Ccl6 Msn Glipr1 Clec4a1 Pycard Ppt1 Ptpn4 Cep170 Bub1 Nupr1 Eva1a Xcl1 Plk2 Efr3a Tob2 Axl Mgll Wasl
Fyb1 Zfp455l1 Jchain Tsc22d1 Hbb-b1 Col1a2 Hamp Usp2 Rassf4 Ccdc125 Cxcl10 Slpi St3gal1 LOC102549203 Klf9 Ciita Lcp1 Alas2 Lrat Dnmbp Serpina7 Edem1 Cdc42ep4 LOC100910973 Bcl6
Plce1 Lpxn Itgb2 Cpa3 Dusp5 Crot Rab10 Gnl3 Igsf6 Kif20a Rab32 Rtn4ip1 Cdc20 Gbp2 Ptpn18 Rasgef1b Ip6k2 Gzma TRBV29 Chka Slc34a2 Ammecr1l Synpo Dbr1 Klf13
Ifrd1 Dock10 Tle1 Zfp354a S100a9 Cd74 Cd5l Hacl1 Prelid2 Prkcb Kcnj15 Cdk1 Sdc4 Arhgef26 Klrd1 Phf6 Tspan13 Bcl2l11 P2ry2 Anxa3 Mex3b Stat1 Il1b Tfrc Nrip1
Tstd1 Ly86 Zfp189 Enpp4 Rac2 Slc27a5 Rps13 Slc38a2 Cybb Rsad2 Sash3 Zfp68 Klf3 Tsc22d3 Aen Tnfaip2 Rnf8 Osbpl11 Racgap1 Ap1s2 Lpin1 Lpar6 Nceh1 Pla2g12a Grem2
Prps2 Hcst Bambi Prf1 Magt1 Slc25a51l1 Filip1l Tifab Mt2 Serpinb1a Sack1d Xiap Slfn2 Ptgs1 Igf2bp3 Gpr68 RT1-Db1 Eif4ebp3 Lepr Tstd3 Pltp Il1a Slc13a4 Marcks Hmgcr
Kank1 Clec9a Ctse Mylip Ptprc Enc1 Jam3 Enpp5 Polg2 Ccna2 Dynlt3 Cd48 C1qc Mfsd2a
